# BRD-K89224880_-666_VCAP_6.0_h_10.0_um

Organism: Homo sapiens
Source: Harmonizome dataset LINCS L1000 CMAP Signatures of Differentially Expressed Genes for Small Molecules
Set type: small molecule perturbation
Association: gene-small molecule associations by differential expression of gene following small molecule perturbation
Measurement: gene expression by L1000 assay

Increased expression (49):
1060P11.3, ABCC3, ABHD3, ADCY7, AKR1C1, AKR1C2, ANXA10, BAG3, BAMBI, BCAS1, CBR1, CBR3, CD14, CXCL8, CYP1B1, DNAJB1, DUSP5, EIF5A, FOLR1, FTH1, FTL, GCLM, HMOX1, HSPA1A, HSPA2,
HSPA6, HSPE1, HSPH1, ID2, IER5, JMJD6, KRT7, ME1, MT1M, MYO10, NQO1, PIR, PPP1R15A, SERPINA3, SLC48A1, SLC7A11, SQSTM1, SRC, TAC1, TM4SF1, TMEM176B, TNFAIP6, TXNRD1, UCHL1

Decreased expression (26):
- ACTG2 (actin gamma 2, smooth muscle)
- ADCY9 (adenylate cyclase 9)
- AREG (amphiregulin)
- ARHGAP29 (Rho GTPase activating protein 29)
- ATP6V1D (ATPase H+ transporting V1 subunit D)
- BEX4 (brain expressed X-linked 4)
- CASP1 (caspase 1)
- CCN1 (cellular communication network factor 1)
- CD24 (CD24 molecule)
- CEP57 (centrosomal protein 57)
- CRYBG1 (crystallin beta-gamma domain containing 1)
- DKK3 (dickkopf Wnt signaling pathway inhibitor 3)
- ESR1 (estrogen receptor 1)
- FHL1 (four and a half LIM domains 1)
- GUCY1A1 (guanylate cyclase 1 soluble subunit alpha 1)
- KCTD12 (potassium channel tetramerization domain containing 12)
- KRT15 (keratin 15)
- LSM5 (LSM5 homolog, U6 small nuclear RNA and mRNA degradation associated)
- MRPL15 (mitochondrial ribosomal protein L15)
- NPRL2 (NPR2 like, GATOR1 complex subunit)
- PEG10 (paternally expressed 10)
- PLN (phospholamban)
- RFC3 (replication factor C subunit 3)
- SOX4 (SRY-box transcription factor 4)
- SPARC (secreted protein acidic and cysteine rich)
- TACSTD2 (tumor associated calcium signal transducer 2)
